BRD-K63169405
Homo sapiens, Harmonizome dataset LINCS L1000 CMAP Chemical Perturbation Consensus Signatures

Set type: small molecule perturbation
Association: gene-small molecule associations by differential expression of gene following small molecule perturbation
Measurement: gene expression by L1000 assay

Increased expression (165):
KIF5C, LYPD3, AK1, HSDL2, ARHGAP28, ASTN2, TAGLN, ABAT, PCYOX1L, AAMDC, CAND2, CNN1, WASF1, RHCG, BORCS8, POLB, KIAA0586, ZNF468, SYP, LMAN2L, PDE5A, OTULINL, REEP1, HOXB13, KLK3,
ETFB, DDX25, CCDC92, DES, PLA2G15, IGLL1, KCNQ1, ZNF813, HAMP, HCFC2, SNX6, CD72, AVPR1A, ADRB2, SLC25A4, PRDM16, TMOD1, LRRN3, EIPR1, TPST2, SNRNP25, PODXL2, STMN2, PCMT1, GPD1L,
NNAT, TMPRSS2, VPS45, TMEM183A, CCDC88A, VPS33A, TDRD1, KAZN, HSD17B6, ACHE, FIG4, MSRB2, NACAD, SSBP2, SLC7A10, DDX6, TTC13, CRNKL1, ISL1, RAP1GAP, YPEL5, NAGA, WFS1, DCXR, ADRB1,
CACNA2D2, LIN7B, TMEM35A, IGSF6, CYTH1, KLK2, MXRA7, RECK, PRMT7, RCAN2, SLC5A1, SMPD1, RAD21L1, CD7, PAPOLG, ETV2, SNTA1, COX7A1, WDR70, TMSB15A, DCAF16, KRT12, ARHGEF4, MAP7D3, ACOT8,
NRIP3, MYL9, NDRG3, VAMP3, BIRC5, ENPP4, ZFR2, ACTG2, ITGA8, DCTN3, WDCP, KRT13, GADD45G, SUSD4, MGAT4A, AGTR1, NDN, GRK3, OLFM1, PHACTR1, CYP3A4, WFDC1, STX8, GABRG3, ITIH3,
SIRT2, PCYOX1, RPS6KA1, TTC38, RTN1, PPM1E, PIN1, UBE2L6, ECH1, TAX1BP3, CHGA, SNAP91, ALDOB, NDUFS7, FKBPL, LIN7C, SNTG2, AKIP1, PEBP1, EIF4E, NUDT1, SELENOW, THRA, CDO1, PITX1,
S100A9, SH3BGR, BCL11A, RBMXL2, PDS5B, CDK5, NDUFS8, NSG2, GABRA3, TTK, PCYT2, CLPB, APOB, WNT16, CD22

Decreased expression (174):
MYC, BHLHE40, MYO1E, PLAU, AKAP8, NR3C1, AGO2, RBMS1, GRB10, SLC35G2, MAFG, ZC3H7A, TJP1, EWSR1, CUX1, KCNK1, FHL2, RPS17, PRRC2C, HNRNPDL, ADNP, ITGA3, ARID5B, SEC61B, CA6,
PHLDA1, GTPBP2, TLCD3A, FOSL1, EIF6, MBD2, DNAJB12, TFPI2, LARGE1, CCL18, SCAF8, ARHGEF2, ZNF516, TRIM32, CFLAR, LTBR, ZZZ3, ITPRID2, SETD5, RBM5, ZNF512B, SNRPA1, SFPQ, KCNK5, PPRC1,
TNS3, FBXW7, FNDC3B, PNMA8A, ETV5, TEX10, BACH1, ITGA10, EIF3J, U2SURP, TRAF1, KPLCE, PCDHGB5, DR1, LRP12, RNF111, NFX1, TNFRSF10B, CYP24A1, IL5RA, MICAL2, PDE8A, RASGRF1, SMOX, MIA,
FAS, SLC67A1-AS, TRMO, PILRB, MST1R, GIGYF2, FKBP11, OLFML2B, CEP170B, VAV3, OLAH, OSBPL10, MAMLD1, TAF4B, CLMN, HIVEP1, MICALL1, NOTCH2NLA, ELK3, PTPN3, GATAD1, KHNYN, EPS8, DUSP4, CNPY2,
PER2, U2AF2, IARS1, PLEC, MYO10, STX16, EEF1B2, WDR73, DCTD, CEBPD, PDGFC, IER5, CLK4, ATXN2, AKR1C3, TFG, KAT6B, OSMR, SLC9A8, HOMER3, RAB9A, SETDB1, SLC6A14, MAD2L1BP, LGSN,
POLR3E, SSH1, GNAQ, SFRP1, SLC13A3, ANKRD17, HOXB6, INPP1, HDC, ARHGEF40, ASAP1, ADCY6, PARP6, NCOR2, TAF1D, PDCD1LG2, EGFR, IER3, NSMAF, NOL8, LAMA3, ASPH, DNAJC10, SEC14L1, INSL4,
DENND6B, PLA2G4A, PRKDC, PON2, CEBPB, CLPX, RELB, BMAL2, TPBG, RBFA, TRIB3, ADAM8, ATXN1, NOP14, AACS, CNMD, JPT2, CNIH3, SLC20A1, FNBP4, FGFR1, PTPN12, LOXL3, TNFSF11
